Organism: Homo sapiens
Source: Harmonizome dataset LINCS L1000 CMAP Signatures of Differentially Expressed Genes for Small Molecules
Set type: small molecule perturbation
Association: gene-small molecule associations by differential expression of gene following small molecule perturbation
Measurement: gene expression by L1000 assay

Increased expression (121):
1060P11.3, ACBD3, ALDOC, ARF4, ARFGAP3, ARFIP2, ARL1, ARMCX1, ARMCX3, ASNS, ATF3, ATP2B1, BASP1, BEX4, BHLHE41, BNIP3, BNIP3L, BTG1, CARS1, CBLB, CBS, CCL20, CEMIP, CHAC1, CHST2,
CKAP4, COL1A1, COL6A1, COPA, COPB2, COPG1, CREB3L1, DAP, DDIT3, DEPTOR, DHDDS, DLK1, DNAJB9, EDEM1, EIF2AK3, EPRS1, FAM114A1, FKBP10, FOXO4, GOLGA8A, GOLT1B, GORASP2, HERPUD1, HMGCR, HMGCS1,
HSPA13, ICAM1, ICAM3, IFT20, IGHM, IGKC, IGKV1-5, IGL, INSIG1, KDELR2, KDELR3, LDLR, LDOC1, LPIN1, MAFF, MAGED1, MAGEH1, MAP1LC3B, MARS1, MED8, NPRL2, NUPR1, OLFM4, P4HA2, PGM3,
PLPP3, POFUT2, PTX3, PYCR1, RABAC1, RCN3, RELB, RIOK3, RNMT, RTL8C, SARS1, SC5D, SEC13, SEC22B, SEC24D, SEC31A, SEL1L, SEZ6L2, SHMT2, SLC16A3, SLC35A2, SLC39A14, SLC7A11, SQLE, ST3GAL5,
STC2, TFF1, TM9SF2, TMEM39A, TMEM45A, TRIB3, TSC22D3, TTC3, TXNIP, UCHL1, UFM1, VEGFA, VEGFC, WDR45, WIPI1, YIF1A, YIPF2, YIPF3, YIPF5, YPEL5, ZNF91

Decreased expression (119):
- ABLIM1 (actin binding LIM protein 1)
- ACACB (acetyl-CoA carboxylase beta)
- ADGRG2 (adhesion G protein-coupled receptor G2)
- ADH1B (alcohol dehydrogenase 1B (class I), beta polypeptide)
- ADIRF (adipogenesis regulatory factor)
- AKAP12 (A-kinase anchoring protein 12)
- ALB (albumin)
- ASF1B (anti-silencing function 1B histone chaperone)
- ATAD2 (ATPase family AAA domain containing 2)
- BCHE (butyrylcholinesterase)
- BLM (BLM RecQ like helicase)
- BST2 (bone marrow stromal cell antigen 2)
- BZW2 (basic leucine zipper and W2 domains 2)
- C1R (complement C1r)
- C7 (complement C7)
- CAV2 (caveolin 2)
- CBFB (core-binding factor subunit beta)
- CCNA2 (cyclin A2)
- CCND2 (cyclin D2)
- CCNF (cyclin F)
- CDC25A (cell division cycle 25A)
- CDC6 (cell division cycle 6)
- CDC7 (cell division cycle 7)
- CDK1 (cyclin dependent kinase 1)
- CENPA (centromere protein A)
- CENPU (centromere protein U)
- CEP55 (centrosomal protein 55)
- CFI (complement factor I)
- CSE1L (chromosome segregation 1 like)
- DBF4 (DBF4-CDC7 kinase regulatory subunit)
- DHFR (dihydrofolate reductase)
- DNA2 (DNA replication helicase/nuclease 2)
- DSCC1 (DNA replication and sister chromatid cohesion 1)
- DTL (denticleless E3 ubiquitin protein ligase adapter)
- EHBP1 (EH domain binding protein 1)
- ELAVL1 (ELAV like RNA binding protein 1)
- ELK3 (ETS transcription factor ELK3)
- EMP2 (epithelial membrane protein 2)
- EPN2 (epsin 2)
- EZH2 (enhancer of zeste 2 polycomb repressive complex 2 subunit)
- FABP5 (fatty acid binding protein 5)
- FANCI (FA complementation group I)
- FHL2 (four and a half LIM domains 2)
- FOLR1 (folate receptor alpha)
- FOXM1 (forkhead box M1)
- GAL (galanin and GMAP prepropeptide)
- GINS1 (GINS complex subunit 1)
- GINS2 (GINS complex subunit 2)
- GPX3 (glutathione peroxidase 3)
- GTSE1 (G2 and S-phase expressed 1)
- HELLS (helicase, lymphoid specific)
- HES1 (hes family bHLH transcription factor 1)
- HNRNPAB (heterogeneous nuclear ribonucleoprotein A/B)
- HOXB7 (homeobox B7)
- HOXC6 (homeobox C6)
- HP (haptoglobin)
- HSD17B11 (hydroxysteroid 17-beta dehydrogenase 11)
- HSP90AA1 (heat shock protein 90 alpha family class A member 1)
- ID3 (inhibitor of DNA binding 3)
- IGFBP7 (insulin like growth factor binding protein 7)
- ITM2A (integral membrane protein 2A)
- JPT1 (Jupiter microtubule associated homolog 1)
- KIF18B (kinesin family member 18B)
- KIF20A (kinesin family member 20A)
- LYPD1 (LY6/PLAUR domain containing 1)
- MAOB (monoamine oxidase B)
- MATN2 (matrilin 2)
- MCM10 (minichromosome maintenance 10 replication initiation factor)
- MCM2 (minichromosome maintenance complex component 2)
- MCM3 (minichromosome maintenance complex component 3)
- MCM4 (minichromosome maintenance complex component 4)
- MCM5 (minichromosome maintenance complex component 5)
- MCM6 (minichromosome maintenance complex component 6)
- ME2 (malic enzyme 2)
- MGP (matrix Gla protein)
- MRPS16 (mitochondrial ribosomal protein S16)
- MYBL2 (MYB proto-oncogene like 2)
- MYC (MYC proto-oncogene, bHLH transcription factor)
- NCAPG (non-SMC condensin I complex subunit G)
- NFIB (nuclear factor I B)
- NIT2 (nitrilase family member 2)
- NPY1R (neuropeptide Y receptor Y1)
- NR2F2 (nuclear receptor subfamily 2 group F member 2)
- NSD2 (nuclear receptor binding SET domain protein 2)
- OLFM1 (olfactomedin 1)
- ORC6 (origin recognition complex subunit 6)
- PALMD (palmdelphin)
- PBK (PDZ binding kinase)
- PCK1 (phosphoenolpyruvate carboxykinase 1)
- PCLAF (PCNA clamp associated factor)
- PLK1 (polo like kinase 1)
- POLE2 (DNA polymerase epsilon 2, accessory subunit)
- POSTN (periostin)
- PPP1R1A (protein phosphatase 1 regulatory inhibitor subunit 1A)
- PRC1 (protein regulator of cytokinesis 1)
- PRKAR2B (protein kinase cAMP-dependent type II regulatory subunit beta)
- PSIP1 (PC4 and SRSF1 interacting protein 1)
- PTMA (prothymosin alpha)
- PTN (pleiotrophin)
- QDPR (quinoid dihydropteridine reductase)
- RBP1 (retinol binding protein 1)
- RFC5 (replication factor C subunit 5)
- RRM1 (ribonucleotide reductase catalytic subunit M1)
- SERPINA3 (serpin family A member 3)
- SERPING1 (serpin family G member 1)
- SHCBP1 (SHC binding and spindle associated 1)
- SHMT1 (serine hydroxymethyltransferase 1)
- SOBP (sine oculis binding protein homolog)
- SORBS1 (sorbin and SH3 domain containing 1)
- SORD (sorbitol dehydrogenase)
- TACC3 (transforming acidic coiled-coil containing protein 3)
- TARBP1 (tRNA guanosine 2 -O-methyltransferase TARBP1)
- THBD (thrombomodulin)
- TIMELESS (timeless circadian regulator)
- TNC (tenascin C)
- TPX2 (TPX2 microtubule nucleation factor)
- TRIM14 (tripartite motif containing 14)
- TSPAN8 (tetraspanin 8)
- ZWINT (ZW10 interacting kinetochore protein)

Gene list: BRD-K10207760_Lasalocid sodium salt_HCC515_24.0_h_10.0_um
